Organism: Homo sapiens
Source: Enrichr library Sciplex Drug Perturbation Signatures 2025
Set type: genes differentially expressed after treatment with a drug or compound
Resource: https://jaspar.elixir.no/

Up-regulated or higher (498):
ABCC4, ABL2, ACACA, ACD, ACER3, ACTG1, ACTR3C, ADAM10, ADAMTS14, ADAR, ADD1, ADGRB3, AFF1, AFF4, AFG2A, AFG3L2, AGAP1, AGO1, AHDC1, AHI1, AIG1, AIRIM, AKIRIN1, ANAPC5, ANK1,
ANKFY1, ANKLE2, ANKRD10, ANKRD12, ANKRD17, ANP32A, AP2A2, APLP2, APPBP2, ARHGAP11B, ARHGAP12, ARHGAP15, ARID1A, ARID1B, ARID2, ARID3A, ARIH1, ASCC3, ASH1L, ASPM, ATAD3A, ATF6, ATG2A, ATG4B, ATG7,
ATP11B, ATP1A4, ATP2A2, ATP2B1, ATP2B4, ATP5MC1, B4GALT5, BAZ1B, BCL7A, BCOR, BMAL2, BOP1, BRD1, BRD9, BSG, BUB1, C2CD2, CALN1, CASS4, CBL, CBX5, CCDC91, CCNB1, CCNT2, CCNY,
CD53, CD63, CDC42BPA, CDK13, CDK6, CDKAL1, CEMIP2, CEP128, CEP170, CEP350, CEP72, CES2, CFH, CHD4, CKAP2, CKAP5, CLIP1, CMC4, CMSS1, CNKSR3, CNST, COQ4, CORO1B, CPEB3, CPED1,
CPPED1, CRADD, CRTC3, CSNK1A1, CTCF, CTSB, CTSD, CUX1, CYRIB, DAPK1, DCAF16, DCHS2, DDOST, DDX49, DHCR7, DHRS2, DIMT1, DNAH8, DNAJC1, DNAJC11, DNAJC6, DRC8, DSC3, DST, EDARADD,
EEA1, EEF2K, EIF2S2, EIF2S3, EIF3A, EIF4G1, EIF4G3, EIF5B, ELOVL5, EML2, EPHB6, ESS2, ETNK1, EZR, F8, FAM117A, FAM133B, FAM13A, FAM13B, FANCL, FARS2, FARSA, FBXL12, FBXO34, FHIT,
FKBP5, FLNC, FLOT1, FLOT2, FNBP4, FOSL1, FOXK1, FOXN2, FOXP1, FTH1, FTL, GALNT5, GBE1, GLG1, GMEB1, GNAQ, GNB1, GNPDA1, GOLGA4, GPANK1, GPBP1L1, GRB2, GRPEL1, GSE1, HACD3,
HCFC1, HDAC2, HEATR1, HIF1A, HINT1, HLA-E, HMGA1, HNRNPR, HP1BP3, HSD17B11, HSF1, HSP90AB1, IKZF1, IL6ST, ILF3, ILKAP, IMMP2L, INO80, IRS2, ITPR1, JADE1, KCNK1, KCNQ5, KDM5C, KIAA0319L,
KIAA1958, KIF13A, KIF18B, KIF3B, KLHL20, KMT2A, KRT18, KSR1, LAMP1, LAPTM5, LARP4B, LASP1, LCMT1, LCORL, LEPROT, LMAN1, LPIN2, LRCH3, LRIF1, LRP12, MACF1, MALSU1, MAML2, MAP1B, MAP4K3,
MAP4K4, MAST2, MBD4, MBOAT7, MBTD1, MCU, MFGE8, MFSD8, MICAL2, MIMS2, MIOS, MIS18BP1, MKLN1, MLEC, MLH1, MNT, MOB1B, MPHOSPH8, MRTO4, MSI2, MTDH, MTMR14, MTMR6, MTPN, MTRFR,
MUSK, MYLIP, MYO19, MYO9B, NAA15, NAA25, NAP1L4, NBAS, NDUFV3, NEDD8, NF1, NFIA, NFX1, NKTR, NLRP1, NOL7, NOLC1, NPAT, NUP188, P4HB, PABPC1, PARP4, PCGF6, PCM1, PCMT1,
PCNX4, PCSK6, PDCD6IP, PDIA5, PFN1, PHACTR2, PHB1, PHIP, PIGL, PIGU, PIK3CA, PIK3CB, PIP5K1B, PITRM1, PLCL1, PLEC, PLEKHA2, PLOD1, PMM2, POFUT3, POLR1D, POM121C, POU2F1, PPFIA1, PPIF,
PPP1R16B, PPP1R9B, PPP2R2A, PPP2R5E, PRAME, PRKCA, PRKCB, PRPF40A, PRPF8, PRRC2C, PTBP3, PTGES3, PUM2, PUM3, R3HDM1, RAB1A, RALA, RAP1A, RAP1GAP, RAPGEF1, RBM33, RELN, RERE, RESF1, RHAG,
RICTOR, RIOK3, RNASET2, RNF130, RNF216, RNPS1, RPL13A, RPL23, RPL3, RPL35A, RPL37, RPL5, RPL7, RPLP0, RPLP1, RPS11, RPS16, RPS2, RPS20, RPS6, RPS6KA3, RPS6KC1, RPTOR, RUNX1, RYBP,
S100PBP, SAFB, SCAF11, SCAND3, SCD, SEC24A, SELENOH, SELENOI, SEPTIN6, SERBP1, SERTAD2, SET, SETX, SF3B3, SFMBT2, SFTPA2, SIK3, SLC19A1, SLC38A7, SLC44A5, SLC5A3, SLC60A2, SLCO2B1, SMAD2, SMARCC1,
SMC6, SMCHD1, SMPD4, SMURF2, SNAP23, SNRNP70, SNX13, SNX8, SNX9, SON, SORT1, SOX6, SP3, SPAST, SPATS2L, SPIRE1, SPOP, SPTA1, SRGAP2, SRP68, SRRM1, SRRT, SS18L1, SSR3, SSU72,
ST3GAL1, ST3GAL2, STEAP1B, STRBP, STT3A, STXBP5, SUMF1, SUPT6H, TAF15, TANGO2, TBC1D31, TBC1D32, TBCD, TCAIM, TCF12, TCF25, TCF7L2, TET1, TFPI, TFR2, TGFB1, TGFBR3, THOC2, TIAM2, TLE5,
TMBIM6, TMED10, TMED9, TMEM273, TMEM41A, TNNT1, TNPO3, TNRC6B, TOP1, TPM3, TPRN, TRA2B, TRIM27, TRIM44, TRMT2A, TRPC4AP, TRUB2, TSPAN14, TSTD2, TTC27, TUBA1B, TXNRD2, UBE2E1, UBE2G1, UBE2L3,
UBE4B, UBTF, ULK4, UPF3B, USP20, USP3, USP33, USP34, USP39, VARS1, VPS13B, VPS41, VPS54, VPS72, VSIR, VTI1A, VWA8, VWDE, WAPL, WASL, WDR4, WDR43, WDR70, WNK1, XPO1,
XPR1, XXYLT1, XYLB, YDJC, YWHAG, YWHAZ, ZBED4, ZBTB11, ZCCHC7, ZDHHC14, ZFAND6, ZHX3, ZMYM4, ZMYND8, ZNF124, ZNF215, ZNF276, ZNF562, ZNF644, ZNF655, ZNF804B, ZNF83, ZZZ3

Down-regulated or lower (498):
AARS1, ABHD5, ACIN1, ACSL3, ACTR3B, ADD3, ADGRE2, ADGRV1, AGFG1, AGO2, AGPS, AGTPBP1, AHCYL2, AKAP10, AKR1B10, ALDH1A2, ANK3, ANKRD11, ANKRD13D, ANP32B, AOPEP, APOBEC3C, APRT, ARFGEF1, ARHGAP18,
ARID4B, ARL15, ASAP1, ASH2L, ASPH, ATAD2, ATAD5, ATF7IP2, ATL3, ATP2C1, ATP5F1C, BABAM2, BCAS3, BCAT1, BCAT2, BLTP3A, BLZF1, BMPR2, BRCA1, CAB39, CALU, CANX, CAPZB, CARS1, CASC3,
CBFA2T2, CCAR1, CCDC18, CCDC57, CCDC6, CCNA2, CCNL2, CDC123, CDC14A, CDC42SE2, CDC45, CDC73, CDH12, CDR2, CDYL, CENPK, CEP152, CEP83, CEP85, CERS6, CHD7, CHST11, CLEC16A, CLIC1, CLIC4,
CLINT1, CLPX, CLTC, CNOT10, CNOT4, COG5, COXFA4, CPEB4, CR1L, CRY1, CTNNA1, CTNNB1, DARS1, DCAKD, DDB2, DIAPH3, DLG1, DMGDH, DNAJC2, DNAJC5, DNAJC9, DNASE2, DNM2, DOCK11, DPP7,
DTL, DYM, DYNC1H1, DYNC1LI2, E2F3, EFCAB14, EFR3A, EIF1, EIF5AL1, ELOVL6, ELP6, ENO1, ENOSF1, EPB41, EPRS1, ERCC2, ERI3, ESYT1, ESYT2, ETF1, EXOC4, EXPH5, EXT1, EXT2, EZH2,
FAF1, FAF2, FAM171A1, FANCA, FANCB, FANCC, FANCD2, FAR1, FASTKD1, FAU, FBXO46, FBXO5, FDPS, FLNA, FNDC3B, FOXK2, FRS2, FYN, GAB2, GAPDH, GART, GATAD2A, GCLM, GDNF, GFM1,
GFPT1, GLMN, GLUL, GLYR1, GMDS, GMPR, GNGT1, GOLGA2, GORASP2, GPCPD1, GRB10, GTF3C2, HADHB, HBE1, HBG1, HBZ, HDAC7, HECTD1, HEPH, HLCS, HMGCL, HMGCS1, HNRNPD, HPCAL1, HPRT1,
HSP90B1, HSPA5, HSPA9, HSPB1, IARS1, ICA1, ILF2, INSIG1, IP6K1, IQGAP2, ITFG1, JAK1, JMJD1C, JUND, KANSL3, KAT6A, KCTD11, KDM3B, KDM4B, KDM4C, KIDINS220, KIF1B, KIF21A, KLHL18, KLHL22,
KNTC1, KRT19, KRT8, LARP1, LBR, LCOR, LDLR, LIMK1, LIMS1, LIN9, LMBR1, LNPK, LOC112694756, LRRC8B, LRRFIP1, LTAP1, LTN1, LYN, MAPKAP1, MAPRE2, MARCHF3, MARK3, MBD5, MBNL1, MBOAT2,
MCM10, MED12, MED13, MED15, MEF2C, MEIOB, MEIS2, METAP2, MGAT5, MIB1, MINDY2, MITF, MLXIP, MON2, MRPS18B, MRPS27, MRTFA, MTFR1, MTMR2, MTR, MYH9, MYO1D, NAA11, NACA, NAMPT,
NCALD, NCOA3, NCOR1, NDFIP1, NEDD4L, NFATC3, NIBAN1, NMT1, NMU, NOL9, NPEPPS, NRF1, NSD1, NSD2, NSMCE2, NSUN6, NUCB1, NUDT5, NUP107, NUP133, NUP210, NUP214, NUP88, OR2AT4, ORC4,
OS9, OSBPL3, PAFAH1B2, PAN3, PAXBP1, PBK, PCCA, PDIA3, PDS5A, PDSS2, PDZD8, PEX14, PHC3, PHF14, PHF20, PHGDH, PHTF2, PIBF1, PIF1, PIP4K2A, PKN2, PLIN4, POGZ, POLE2, POTEF,
PPARD, PPARGC1B, PPHLN1, PPIB, PPIL2, PPM1F, PPM1G, PPP1R12A, PPP2R5A, PPP4R1, PPP6C, PRC1, PRIM1, PRKAG1, PRKRIP1, PRKX, PRPF6, PRR14L, PSMA3, PSMD5, PSME3IP1, PTBP2, PTGES2, PTH2R, PTPN7,
PTPRB, PUS7, QKI, QPCTL, QSER1, RAB2A, RABGAP1L, RAD54L2, RARS2, RASA2, RASSF3, RBM6, RBMX, RBSN, RC3H2, RCC2, REL, REV3L, RFC2, RFX3, RHCE, RHOA, RHOBTB3, RNF138, RNF145,
RNF149, RPAP2, RPF2, RPL15, RPL23A, RPL27A, RPRD1A, RPS19, RPS29, RPS3, RSF1, RSRP1, SAFB2, SAMSN1, SASS6, SATB2, SCMH1, SCN9A, SEC24B, SEC24D, SEL1L, SERPINA2, SHLD1, SKA2, SLC10A7,
SLC16A1, SLC25A2, SLC25A21, SLC25A33, SLC2A3, SLC35D4, SLC38A1, SLC39A6, SLC6A8, SLC7A11, SLC7A5, SLMAP, SMAD3, SMAGP, SMAP2, SMARCA2, SMARCAD1, SMC1A, SMG6, SMG7, SMYD3, SNRNP40, SNRPA, SNX24, SNX4,
SPAG9, SPTLC1, SQLE, SQSTM1, SRBD1, SREBF2, SRGN, SRSF10, SSBP2, SSBP3, SSR1, SSR2, SSX2IP, ST3GAL3, ST6GAL1, STARD3, STK24, STRN, STX7, SUMF2, SYNRG, TADA2A, TAF1, TANC2, TAOK3,
TBP, TES, TET3, TFCP2, THSD4, TIMM44, TIMP1, TJP1, TKT, TMEM116, TMEM248, TMEM41B, TMEM44, TMEM50B, TNRC18, TPP2, TPR, TPST2, TRA2A, TRAP1, TRAPPC12, TRAPPC9, TRIM24, TRMT10B, TSC22D2,
TSLIG1, TTC17, TTC19, TTC3, TTC7B, TUBA1C, TUBB, TXNIP, TYW1, U2SURP, UBA2, UBB, UBE2K, UBE3C, UBR3, UBR5, UGGT2, USP37, USP42, USP49, USP8, VDAC1, VIM, VMP1, VTA1,
WAC, WDFY2, WDPCP, WDR33, WDR45, WRN, WWOX, XPO7, XRCC2, YES1, YME1L1, YY1AP1, ZBTB44, ZEB2, ZFAND3, ZFC3H1, ZFPM2, ZFR, ZNF148, ZNF280B, ZNF292, ZNF451, ZNF609

Gene list: K562 TOREMIFENE CITRATE 10NM 24H
